Organism: Homo sapiens
Source: Enrichr library LINCS L1000 Chem Pert
Set type: genes differentially expressed after treatment with a drug or compound
Resource: https://clue.io/

Up-regulated or higher (191):
CMPK1, UBE2C, ALDH7A1, GNA14, DCLK1, ETAA1, HNRNPH2, ETF1, FBXO24, ZNF83, PSEN1, GLP1R, ADCK2, APAF1, DHRS12, CD4, C2CD2L, NFIB, FSHB, EDNRA, CFH, TRIM2, ZNF91, HSPH1, TAF9B,
EXOC7, FBXO9, PPP2R5D, ARFGEF1, MLLT11, KAT2B, CCKBR, ZNF821, DST, KIF15, PLS1, GYG2, AQP4, PRPF18, CAMK2B, ITGA8, DPT, NCR3, FAM53B, CHIT1, KIF18B, KCNQ1, KDR, OR1D2, CD164,
CHMP6, AGRN, BIN3-IT1, GADD45A, CTNNA1, NUDCD3, ARL6IP4, CHRDL1, FZD1, B3GALT2, DRD1, CYP1A2, DKK3, BLTP1, COL1A1, ADAMTS8, APOE, FRS2, TGFB2, HLA-F-AS1, DTNB, TCF20, DAPK1, GOLGA1, AKR1C3,
DCTN5, CTSS, RNH1, HERC6, AZGP1, CAPG, SHTN1, FZD9, NBR1, CCDC144A, HES1, DCUN1D4, TCP10L3, COL18A1, CYP11A1, CELSR3, RAB3GAP2, KAZN, NOTCH1, CREG1, NR0B1, DMTN, ITCH, POGLUT2, BABAM2,
MEST, CDK13, NPTN, CRISP1, IL16, ELP3, VCAM1, RETREG2, NUP188, ITSN1, TEDC2, ALMS1, BNIP3, C6orf47, TAF7L, AMACR, ZNF512B, WASHC3, CCND2, ZNF862, C6orf120, ATF7IP, CHMP4A, GBE1, AHCYL2,
ENDOU, TMEM97, IMPG1, CPNE6, FPR2, NAXD, FAM90A1, AURKA, MEIS3P1, ESYT1, NR0B2, RXYLT1, HUS1, BAX, DNAH3, PTGES, ZNF586, PMAIP1, SLC25A4, PROS1, ABRAXAS2, FERMT2, FKBP3, PRKCQ, MCOLN1,
C10orf95, FUT1, GNAI3, MELK, DDX52, IGSF3, ITGB4, DKC1, DAG1, KANSL3, CCNA1, ALCAM, BTF3P11, EBP, ARHGAP28, EIF2D, PAGR1, ATP6V1D, ANXA11, ITGB3, AURKB, GINS3, FRMPD1, HMOX2, GNB5,
AKAP13, ABCA3, ATP6V0A2, DICER1, COPS8, COPZ2, IGHM, MTERF3, LAP3, DCTD, PNLIPRP2, FOSL2, RASA1, FBXL12, CDS2, ATP6V1F

Down-regulated or lower (131):
HBB, DDX3X, DOCK6, CBS, AMD1, CACNG2, ACTR2, GMIP, GUF1, EIF3M, HAVCR1, GAPDH, DCHS1, DEGS1, BMP4, RGS2, NUS1P3, FAM50A, MYL9, ZNF395, FOXI1, RBM12B, ZNF10, CAMSAP1, CCDC81,
KDM3A, COL7A1, ARHGAP25, ADAM12, MCF2L, ADD3, CD24, TP53BP1, NALF2, AIMP2, C2CD2, CYP2A7P1, TSKU, CXCR4, TMCO1, DNAJC6, CTNND1, DNAH17, B3GALT1, CDK5RAP3, MNAT1, IL4R, GET1, CTRL, DTNA,
CD52, SH3BP5, L1TD1, FHL2, KCNA6, AICDA, L1CAM, PRKAR1B, ADM, PTPN1, LYRM1, JMJD6, KBTBD2, ARL4C, FGA, RECK, BABAM2, DOK4, TPT1, CLEC7A, BRD3, CALML3, GTF2H5, CALY, TSPAN3,
ARHGEF40, DNM2, ACO1, APC2, HERC2P3, DOCK5, H2BC8, CASP3, ARL3, EXOSC4, CDH18, NUSAP1, OXA1L, PCM1, ANO10, TUBB6, CCHCR1, CISD1, ABCF2, CELSR1, MAP7D3, P2RY13, ACVR1, P3H2, EYA2,
PTGES, DRAM1, SFN, GGCX, BIN1, NPR2, METRN, CSPG5, CRYBB1, DAXX, MOG, ADCY2, LPCAT4, CD28, AP3D1, BAHCC1, TCERG1, GNPDA1, CDHR5, EPHA3, MAPKAPK2, ELF5, SMNDC1, ARID5B, ASGR1,
KNG1, ATP6V0E1, AASDHPPT, DMAC2L, DHX34, JPT2

Gene set: CPC002 HA1E 6H-thm-i-94-10.0
